Organism: Homo sapiens
Source: Enrichr library Proteomics Drug Atlas 2023
Set type: proteins whose abundance changes after treatment with a compound
Resource: https://www.nature.com/articles/s41587-022-01539-0

Up-regulated or higher (142):
ABCB6 ABHD4 ADCK1 AGPAT2 AIFM2 ALAS1 ALDH3A2 ANGPTL4 ANTKMT AREG ARF3 ARF4 ARMCX3 ARMCX5 ASNS ATP6V0A2 BLOC1S6 BLVRB BRK1 CARD19 CARD8 CBR1 CBR3 CCN2 CEBPZOS
CELSR3 CERS6 CHMP5 CHP1 CHST12 CHSY1 CLU CPPED1 CYP4F11 DCUN1D1 DFFB DHRS1 DKK1 DNAJB2 DNAJB4 DST DSTN DUSP22 EOGT EPHX1 FAM110C FBXO17 FBXO22 FNTA GCLC
GCLM GDF15 GLA GLRX2 GPANK1 GPAT3 GRHL1 GSR GULP1 HACD3 HHEX HLA-F HMOX1 ICAM5 ITGB1 ITPKC KANK3 KCTD1 KLC1 KLHDC2 LAMP2 LRP10 LRRC28 MAGEA12 MAP1LC3B2
MAP3K6 ME1 MFHAS1 MGST1 MOCS2 MYL12B NEDD4 NFIA NIBAN1 NQO1 NR1H2 NUDT2 PDE9A PIGH PIR PITPNM1 PLCB1 PLEK PPP2R2B PRAME PRKAG2 PRRC1 PSMA4 PSMB3 PTPRB
RAB10 RAP2C RBP7 RFFL RNASE4 RNF13 RPP14 RRAGC SDHC SERBP1 SFXN4 SFXN5 SLC25A40 SLC33A1 SLC43A2 SLC75A1 SLC7A11 SLC7A2 SMAD3 SPHK2 SPPL2A SQSTM1 SRXN1 STEAP2 STK40
TET2 THAP11 THSD4 TMT1B TRAPPC5 TRIM11 TRIM23 TSPYL2 TXNRD1 VMA22 VTN WSB2 XRCC5 YPEL5 ZKSCAN3 ZNF142 ZNF276

Down-regulated or lower (141):
- ADAT2 (adenosine deaminase tRNA specific 2)
- AHR (aryl hydrocarbon receptor)
- ALG10B (ALG10 alpha-1,2-glucosyltransferase B)
- ANKRD12 (ankyrin repeat domain 12)
- ANKRD22 (ankyrin repeat domain 22)
- ARG2 (arginase 2)
- ARHGAP22 (Rho GTPase activating protein 22)
- ATM (ATM serine/threonine kinase)
- AXIN2 (axin 2)
- BCAM (basal cell adhesion molecule (Lutheran blood group))
- BHLHE40 (basic helix-loop-helix family member e40)
- BID (BH3 interacting domain death agonist)
- CCDC112 (coiled-coil domain containing 112)
- CDCA3 (cell division cycle associated 3)
- CDKN1C (cyclin dependent kinase inhibitor 1C)
- CINP (cyclin dependent kinase 2 interacting protein)
- CLTA (clathrin light chain A)
- CMTM4 (CKLF like MARVEL transmembrane domain containing 4)
- CNBP (CCHC-type zinc finger nucleic acid binding protein)
- COA6 (cytochrome c oxidase assembly factor 6)
- COA7 (cytochrome c oxidase assembly factor 7)
- CPA4 (carboxypeptidase A4)
- CRIP1 (cysteine rich protein 1)
- CRIP2 (cysteine rich protein 2)
- CUX1 (cut like homeobox 1)
- DAP (death associated protein)
- DBNL (drebrin like)
- DDIT4 (DNA damage inducible transcript 4)
- DDN (dendrin)
- DEGS1 (delta 4-desaturase, sphingolipid 1)
- DEPDC5 (DEP domain containing 5, GATOR1 subcomplex subunit)
- DIXDC1 (DIX domain containing 1)
- DTWD2 (DTW motif tRNA-uridine aminocarboxypropyltransferase 2)
- DTX3L (deltex E3 ubiquitin ligase 3L)
- EED (embryonic ectoderm development)
- EEF1AKMT2 (EEF1A lysine methyltransferase 2)
- EIF3C (eukaryotic translation initiation factor 3 subunit C)
- EIF4EBP2 (eukaryotic translation initiation factor 4E binding protein 2)
- EPOP (elongin BC and polycomb repressive complex 2 associated protein)
- ERVK3-1 (endogenous retrovirus group K3 member 1)
- F3 (coagulation factor III, tissue factor)
- FAM117B (family with sequence similarity 117 member B)
- FURIN (furin, paired basic amino acid cleaving enzyme)
- GABPB1 (GA binding protein transcription factor subunit beta 1)
- GATC (glutamyl-tRNA amidotransferase subunit C)
- GEMIN7 (gem nuclear organelle associated protein 7)
- GLI2 (GLI family zinc finger 2)
- GON7 (GON7 subunit of KEOPS complex)
- GPX4 (glutathione peroxidase 4)
- HIPK1 (homeodomain interacting protein kinase 1)
- HIVEP3 (HIVEP zinc finger 3)
- HOXB9 (homeobox B9)
- IFT22 (intraflagellar transport 22)
- JAG2 (jagged canonical Notch ligand 2)
- JUN (Jun proto-oncogene, AP-1 transcription factor subunit)
- KDM5B (lysine demethylase 5B)
- KIAA1210 (KIAA1210)
- LCORL (ligand dependent nuclear receptor corepressor like)
- LIPT2 (lipoyl(octanoyl) transferase 2)
- LLGL1 (LLGL scribble cell polarity complex component 1)
- LRRC7 (leucine rich repeat containing 7)
- LTBP3 (latent transforming growth factor beta binding protein 3)
- LZTS1 (leucine zipper tumor suppressor 1)
- MARCKS (myristoylated alanine rich protein kinase C substrate)
- MLLT6 (MLLT6, PHD finger containing)
- MOSPD3 (motile sperm domain containing 3)
- MPHOSPH9 (M-phase phosphoprotein 9)
- MRPS24 (mitochondrial ribosomal protein S24)
- MT1E (metallothionein 1E)
- MTFR1L (mitochondrial fission regulator 1 like)
- MTPAP (mitochondrial poly(A) polymerase)
- MYZAP (myocardial zonula adherens protein)
- NCAPH2 (non-SMC condensin II complex subunit H2)
- NCKAP5L (NCK associated protein 5 like)
- NDUFAB1 (NADH:ubiquinone oxidoreductase subunit AB1)
- NEB (nebulin)
- NRIP1 (nuclear receptor interacting protein 1)
- PDRG1 (p53 and DNA damage regulated 1)
- PDZD11 (PDZ domain containing 11)
- PLAUR (plasminogen activator, urokinase receptor)
- PLIN2 (perilipin 2)
- PLOD2 (procollagen-lysine,2-oxoglutarate 5-dioxygenase 2)
- PNKD (PNKD metallo-beta-lactamase domain containing)
- POMP (proteasome maturation protein)
- PRF1 (perforin 1)
- PXYLP1 (2-phosphoxylose phosphatase 1)
- PYM1 (PYM1 exon junction complex associated factor)
- RAC2 (Rac family small GTPase 2)
- RBMXL2 (RBMX like 2)
- RNASET2 (ribonuclease T2)
- RNF126 (ring finger protein 126)
- RNF185 (ring finger protein 185)
- RNF7 (ring finger protein 7)
- S100A14 (S100 calcium binding protein A14)
- S100A5 (S100 calcium binding protein A5)
- SCD (stearoyl-CoA desaturase)
- SELENOF (selenoprotein F)
- SELENOH (selenoprotein H)
- SELENOS (selenoprotein S)
- SELENOW (selenoprotein W)
- SF3B6 (splicing factor 3b subunit 6)
- SIKE1 (suppressor of IKBKE 1)
- SLC39A7 (solute carrier family 39 member 7)
- SMO (smoothened, frizzled class receptor)
- SOX4 (SRY-box transcription factor 4)
- SOX9 (SRY-box transcription factor 9)
- SPTA1 (spectrin alpha, erythrocytic 1)
- STMN2 (stathmin 2)
- STMN3 (stathmin 3)
- SYTL2 (synaptotagmin like 2)
- TACSTD2 (tumor associated calcium signal transducer 2)
- TAF10 (TATA-box binding protein associated factor 10)
- TAF4B (TATA-box binding protein associated factor 4b)
- TDRD9 (tudor domain containing 9)
- TGFB1I1 (transforming growth factor beta 1 induced transcript 1)
- THAP9 (THAP domain containing 9)
- TIMM10 (translocase of inner mitochondrial membrane 10)
- TIMM9 (translocase of inner mitochondrial membrane 9)
- TIPIN (TIMELESS interacting protein)
- TLE1 (TLE family member 1, transcriptional corepressor)
- TMEM200A (transmembrane protein 200A)
- TMSB10 (thymosin beta 10)
- TNS4 (tensin 4)
- TOB1 (transducer of ERBB2, 1)
- TPM4 (tropomyosin 4)
- TSNARE1 (t-SNARE domain containing 1)
- TTC3 (tetratricopeptide repeat domain 3)
- UNC80 (unc-80 subunit of NALCN channel complex)
- VGLL4 (vestigial like family member 4)
- VSNL1 (visinin like 1)
- VWA1 (von Willebrand factor A domain containing 1)
- WNK2 (WNK lysine deficient protein kinase 2)
- WTIP (WT1 interacting protein)
- YAP1 (Yes1 associated transcriptional regulator)
- ZBTB4 (zinc finger and BTB domain containing 4)
- ZNF397 (zinc finger protein 397)
- ZNF414 (zinc finger protein 414)
- ZNF608 (zinc finger protein 608)
- ZNF775 (zinc finger protein 775)
- ZSCAN20 (zinc finger and SCAN domain containing 20)
- ZSCAN26 (zinc finger and SCAN domain containing 26)

Gene list: PD 160170
